CPC003 PC3 6H-BRD-K03015355-10.0
Homo sapiens, Enrichr library LINCS L1000 Chem Pert

Set type: genes differentially expressed after treatment with a drug or compound
Resource: https://clue.io/

Up-regulated or higher (24):
- BMAL1 (basic helix-loop-helix ARNT like 1)
- NRCAM (neuronal cell adhesion molecule)
- IL22RA1 (interleukin 22 receptor subunit alpha 1)
- ATRX (ATRX chromatin remodeler)
- OGDH (oxoglutarate dehydrogenase)
- FBXO11 (F-box protein 11)
- AP2S1 (adaptor related protein complex 2 subunit sigma 1)
- AURKA (aurora kinase A)
- KCNA2 (potassium voltage-gated channel subfamily A member 2)
- CALM1 (calmodulin 1)
- KCNA10 (potassium voltage-gated channel subfamily A member 10)
- COPS8 (COP9 signalosome subunit 8)
- CDK16 (cyclin dependent kinase 16)
- ZNF329 (zinc finger protein 329)
- TRIB3 (tribbles pseudokinase 3)
- CD24 (CD24 molecule)
- ATP2B3 (ATPase plasma membrane Ca2+ transporting 3)
- CCDC40 (coiled-coil domain 40 molecular ruler complex subunit)
- CORO1A (coronin 1A)
- PHKB (phosphorylase kinase regulatory subunit beta)
- COCH (cochlin)
- HMBS (hydroxymethylbilane synthase)
- HNRNPH2 (heterogeneous nuclear ribonucleoprotein H2)
- AMACR (alpha-methylacyl-CoA racemase)

Down-regulated or lower (18):
- AASS (aminoadipate-semialdehyde synthase)
- ACTB (actin beta)
- CERS4 (ceramide synthase 4)
- CETN3 (centrin 3)
- DR1 (down-regulator of transcription 1)
- HIP1R (huntingtin interacting protein 1 related)
- HNRNPL (heterogeneous nuclear ribonucleoprotein L)
- HTR5A (5-hydroxytryptamine receptor 5A)
- LHCGR (luteinizing hormone/choriogonadotropin receptor)
- MTERF3 (mitochondrial transcription termination factor 3)
- NQO2 (N-ribosyldihydronicotinamide:quinone dehydrogenase 2)
- PLXDC1 (plexin domain containing 1)
- PPP1R14B (protein phosphatase 1 regulatory inhibitor subunit 14B)
- RAD50 (RAD50 double strand break repair protein)
- RNASEH2A (ribonuclease H2 subunit A)
- RPAP1 (RNA polymerase II associated protein 1)
- SLC38A6 (solute carrier family 38 member 6)
- SLC5A6 (solute carrier family 5 member 6)
